Set: Perturb_17620_KO_MLLT6_SRP245883
Species: Homo sapiens
Database: Harmonizome dataset PerturbAtlas Signatures of Differentially Expressed Genes for Gene Perturbations
Description: KO perturbation targeting MLLT6 in U2OS cell line (Study accession: SRP245883) (PerturbAtlas)
Set type: gene perturbation
Association: gene-gene perturbation associations by differential expression of gene A following perturbation of gene B
Measurement: gene expression by RNA-seq

Increased expression (100):
- DNASE1 (deoxyribonuclease 1)
- ITPRID2 (ITPR interacting domain containing 2)
- ZDHHC6 (zDHHC palmitoyltransferase 6)
- KRT8 (keratin 8)
- GLRX2 (glutaredoxin 2)
- GLOD4 (glyoxalase domain containing 4)
- NFATC3 (nuclear factor of activated T cells 3)
- LHFPL5 (LHFPL tetraspan subfamily member 5)
- LOC122455342 (testis-specific serine/proline-rich protein)
- UBN1 (ubinuclein 1)
- HSP90AA1 (heat shock protein 90 alpha family class A member 1)
- HSP90AB1 (heat shock protein 90 alpha family class B member 1)
- VPS9D1 (VPS9 domain containing 1)
- CDC14B (cell division cycle 14B)
- MMACHC (metabolism of cobalamin associated C)
- SLC19A1 (solute carrier family 19 member 1)
- CSNK1D (casein kinase 1 delta)
- ETFBKMT (electron transfer flavoprotein subunit beta lysine methyltransferase)
- TTN (titin)
- THAP3 (THAP domain containing 3)
- SAMD11 (sterile alpha motif domain containing 11)
- UQCC2 (ubiquinol-cytochrome c reductase complex assembly factor 2)
- SPATA1 (spermatogenesis associated 1)
- B9D1 (B9 domain containing 1)
- RPAIN (RPA interacting protein)
- CIAO3 (cytosolic iron-sulfur assembly component 3)
- LRRC75A (leucine rich repeat containing 75A)
- SRR (serine racemase)
- GLIPR1 (GLI pathogenesis related 1)
- PIGL (phosphatidylinositol glycan anchor biosynthesis class L)
- FAM151A (family with sequence similarity 151 member A)
- SLC18A2 (solute carrier family 18 member A2)
- MALSU1 (mitochondrial assembly of ribosomal large subunit 1)
- SLC4A4 (solute carrier family 4 member 4)
- HNRNPL (heterogeneous nuclear ribonucleoprotein L)
- ERCC2 (ERCC excision repair 2, TFIIH core complex helicase subunit)
- AKAP12 (A-kinase anchoring protein 12)
- SCD (stearoyl-CoA desaturase)
- NSA2 (NSA2 ribosome biogenesis factor)
- GPS2 (G protein pathway suppressor 2)
- HLCS (holocarboxylase synthetase)
- ARFRP1 (ARF related protein 1)
- PTPRB (protein tyrosine phosphatase receptor type B)
- PTMA (prothymosin alpha)
- NPM1 (nucleophosmin 1)
- ENTPD1 (ectonucleoside triphosphate diphosphohydrolase 1)
- YIPF2 (Yip1 domain family member 2)
- TNFRSF25 (TNF receptor superfamily member 25)
- SZT2 (SZT2 subunit of KICSTOR complex)
- OTUD4 (OTU deubiquitinase 4)
- LMNTD2 (lamin tail domain containing 2)
- DHX32 (DEAH-box helicase 32 (putative))
- PSMF1 (proteasome inhibitor subunit 1)
- EZR (ezrin)
- CINP (cyclin dependent kinase 2 interacting protein)
- TMEM120B (transmembrane protein 120B)
- TSEN54 (tRNA splicing endonuclease subunit 54)
- HOXA10 (homeobox A10)
- ENTPD7 (ectonucleoside triphosphate diphosphohydrolase 7)
- CCNE2 (cyclin E2)
- HDDC2 (HD domain containing 2)
- ZNF771 (zinc finger protein 771)
- MCF2L2 (MCF.2 cell line derived transforming sequence-like 2)
- CHRNE (cholinergic receptor nicotinic epsilon subunit)
- ERI2 (ERI1 exoribonuclease family member 2)
- SERBP1 (SERPINE1 mRNA binding protein 1)
- RPL7 (ribosomal protein L7)
- SH3D19 (SH3 domain containing 19)
- GPLD1 (glycosylphosphatidylinositol specific phospholipase D1)
- CRYBG3 (crystallin beta-gamma domain containing 3)
- TBL3 (transducin beta like 3)
- PHLPP2 (PH domain and leucine rich repeat protein phosphatase 2)
- RPS28 (ribosomal protein S28)
- MYL5 (myosin light chain 5)
- HIF1AN (hypoxia inducible factor 1 subunit alpha inhibitor)
- MRPL43 (mitochondrial ribosomal protein L43)
- PRKAG1 (protein kinase AMP-activated non-catalytic subunit gamma 1)
- FMO1 (flavin containing dimethylaniline monoxygenase 1)
- HSPD1 (heat shock protein family D (Hsp60) member 1)
- PDP1 (pyruvate dehydrogenase phosphatase catalytic subunit 1)
- DDR2 (discoidin domain receptor tyrosine kinase 2)
- TOP1 (DNA topoisomerase I)
- KMO (kynurenine 3-monooxygenase)
- GYG1 (glycogenin 1)
- EPB41 (erythrocyte membrane protein band 4.1)
- C10orf95 (chromosome 10 open reading frame 95)
- CENATAC (centrosomal AT-AC splicing factor)
- PDIA3 (protein disulfide isomerase family A member 3)
- RAD9B (RAD9 checkpoint clamp component B)
- TPT1 (tumor protein, translationally-controlled 1)
- BRI3 (brain protein I3)
- COPB2 (coat protein complex I subunit beta 2)
- NCAPG (non-SMC condensin I complex subunit G)
- ACAP1 (ArfGAP with coiled-coil, ankyrin repeat and PH domains 1)
- FAM81A (family with sequence similarity 81 member A)
- CBR4 (carbonyl reductase 4)
- RPL11 (ribosomal protein L11)
- EIF3G (eukaryotic translation initiation factor 3 subunit G)
- EME1 (essential meiotic structure-specific endonuclease 1)
- CD44 (CD44 molecule (IN blood group))

Decreased expression (100):
- ZNF263 (zinc finger protein 263)
- TFB1M (transcription factor B1, mitochondrial)
- GFAP (glial fibrillary acidic protein)
- DLD (dihydrolipoamide dehydrogenase)
- WTAP (WT1 associated protein)
- ZDHHC8 (zDHHC palmitoyltransferase 8)
- HGS (hepatocyte growth factor-regulated tyrosine kinase substrate)
- NOXO1 (NADPH oxidase organizer 1)
- PGAM2 (phosphoglycerate mutase 2)
- PRPF39 (pre-mRNA processing factor 39)
- HEXB (hexosaminidase subunit beta)
- KAT5 (lysine acetyltransferase 5)
- ARRDC1 (arrestin domain containing 1)
- SPTB (spectrin beta, erythrocytic)
- PLXNA4 (plexin A4)
- SPHK2 (sphingosine kinase 2)
- TAX1BP1 (Tax1 binding protein 1)
- ERC1 (ELKS/RAB6-interacting/CAST family member 1)
- FN1 (fibronectin 1)
- MMP24OS (MMP24 opposite strand)
- GTPBP1 (GTP binding protein 1)
- ZWILCH (zwilch kinetochore protein)
- NECAB1 (N-terminal EF-hand calcium binding protein 1)
- ZACN (zinc activated ion channel)
- PGF (placental growth factor)
- CDSN (corneodesmosin)
- UTS2 (urotensin 2)
- NCAPD3 (non-SMC condensin II complex subunit D3)
- PYROXD1 (pyridine nucleotide-disulphide oxidoreductase domain 1)
- FAM228B (family with sequence similarity 228 member B)
- AP1G2 (adaptor related protein complex 1 subunit gamma 2)
- PRPF40B (pre-mRNA processing factor 40B)
- USP47 (ubiquitin specific peptidase 47)
- LCTL (lactase like)
- RPL10 (ribosomal protein L10)
- ITFG2 (integrin alpha FG-GAP repeat containing 2)
- VMA22 (vacuolar ATPase assembly factor VMA22)
- PTOV1 (PTOV1 extended AT-hook containing adaptor protein)
- PANK2 (pantothenate kinase 2)
- FSIP1 (fibrous sheath interacting protein 1)
- HYI (hydroxypyruvate isomerase (putative))
- APC2 (APC regulator of Wnt signaling pathway 2)
- SNX22 (sorting nexin 22)
- VIM (vimentin)
- ENOSF1 (enolase superfamily member 1)
- FAM149B1 (family with sequence similarity 149 member B1)
- B3GAT2 (beta-1,3-glucuronyltransferase 2)
- RNF123 (ring finger protein 123)
- PTGR2 (prostaglandin reductase 2)
- ENTPD5 (ectonucleoside triphosphate diphosphohydrolase 5)
- TREH (trehalase)
- ARG2 (arginase 2)
- H4C9 (H4 clustered histone 9)
- ACO2 (aconitase 2)
- PCYT2 (phosphate cytidylyltransferase 2, ethanolamine)
- CCAR2 (cell cycle and apoptosis regulator 2)
- SPATA31H1 (SPATA31 subfamily H member 1)
- ITGB1 (integrin subunit beta 1)
- TICRR (TOPBP1 interacting checkpoint and replication regulator)
- SRRD (SRR1 domain containing)
- PCSK7 (proprotein convertase subtilisin/kexin type 7)
- ADCY3 (adenylate cyclase 3)
- KLHDC4 (kelch domain containing 4)
- TUBA1C (tubulin alpha 1c)
- ZNF497 (zinc finger protein 497)
- DCAF1 (DDB1 and CUL4 associated factor 1)
- UBXN11 (UBX domain protein 11)
- RABGEF1 (RAB guanine nucleotide exchange factor 1)
- B4GALNT1 (beta-1,4-N-acetyl-galactosaminyltransferase 1)
- IKBKG (inhibitor of nuclear factor kappa B kinase regulatory subunit gamma)
- FADS1 (fatty acid desaturase 1)
- SLC25A26 (solute carrier family 25 member 26)
- IL17D (interleukin 17D)
- ATP6V1C2 (ATPase H+ transporting V1 subunit C2)
- TMEM184A (transmembrane protein 184A)
- CDC42SE1 (CDC42 small effector 1)
- MICA (MHC class I polypeptide-related sequence A)
- MTRFR (mitochondrial translation release factor in rescue)
- SSPN (sarcospan)
- FAM161B (FAM161 centrosomal protein B)
- TAF6 (TATA-box binding protein associated factor 6)
- TBPL1 (TATA-box binding protein like 1)
- CFAP410 (cilia and flagella associated protein 410)
- TFIP11 (tuftelin interacting protein 11)
- SARNP (SAP domain containing ribonucleoprotein)
- ZP3 (zona pellucida glycoprotein 3)
- JMJD4 (jumonji domain containing 4)
- ZNF517 (zinc finger protein 517)
- SPAG1 (sperm associated antigen 1)
- RAB15 (RAB15, member RAS oncogene family)
- EFHC1 (EF-hand domain containing 1)
- PDZD8 (PDZ domain containing 8)
- FBXO11 (F-box protein 11)
- ATG7 (autophagy related 7)
- TEX9 (testis expressed 9)
- ATP1B1 (ATPase Na+/K+ transporting subunit beta 1)
- SYTL4 (synaptotagmin like 4)
- COG5 (component of oligomeric golgi complex 5)
- GBA2 (glucosylceramidase beta 2)
- SUMF1 (sulfatase modifying factor 1)
